CPC009 MCF7 24H-BRD-K03829970-10.0
Homo sapiens, Enrichr library LINCS L1000 Chem Pert

Set type: genes differentially expressed after treatment with a drug or compound
Resource: https://clue.io/

Up-regulated or higher (170):
CYBB, LRTM1, ABCF3, IKBKB, CAPG, CFH, ARHGAP22, DCAF11, ADO, PPP6R1, ARHGAP19, CA3, GNAI3, PRPF18, GDF10, FOXC2, PLEKHH3, ABCA3, GNAZ, COPS8, DPM2, PMM2, ASGR2, HEBP1, TBC1D1,
EDEM3, MPIG6B, ACAA2, HLTF, GAPDH, PLPBP, OLFML2B, MCOLN1, TM9SF2, ATRX, AKT1, UGDH, AASS, BNIP3L, CDKN2D, ADCYAP1, PKP3, NQO2, HERC6, ID4, HSPA13, HOXD11, MTCL2, CCDC7, ZNF329,
ENDOU, RPL18, DHRS2, IQGAP1, APOA1, IDH3A, PTMA, CSF2RA, RBCK1, ATP6V0A1, HEMK1, FRS2, VWA7, KRT5, GRN, ZNF83, CEP68, RAD50, SH3BP5, ENSA, KIF18B, CALU, MSX1, HRH4, MYC,
ESR1, RAB3GAP2, CPNE6, MLNR, HBS1L, UBQLN2, C2orf72, IFT122, MIA2, BAP1, C2CD2L, CCR9, ATP2A3, HCG4B, APPBP2, CA4, ABCA6, DYNC1LI1, SLC17A7, NOSIP, CDC40, HDAC6, KCNK7, NOX4, COPZ1,
KYAT3, CLU, HTR5A, PDGFRA, CLASP2, GBE1, WSB2, CTSS, ATP2B1, DOCK6, KRAS, ETV2, PKLR, LYRM1, CD40, LHCGR, ICAM3, TAF1A, ANKRA2, IFNA14, COPS7B, KCNMA1, TBC1D9B, TAOK1, C6orf62,
ADAMTS7, TCP11L1, NOX5, FAM149B1, GMPPA, INPP5D, AIMP2, KCNJ12, P2RY14, ATP2B3, MEAK7, THAP12, ITSN2, DLEC1, DNAJB1, DPT, APLNR, ABCA5, IL16, WNT7A, H2BC8, PTN, WASHC3, ELP4, AMDHD2,
KDM6A, LOXL2, GNS, PLEKHM1, BHLHE40, CREB3L1, APOE, ACAD8, ADAM23, NPR2, ATP2B2, KERA, C11orf71, PNP, SNHG32, ADRA1A, AKR1B1, DDX31, XRCC4, MYG1

Down-regulated or lower (145):
AASDHPPT ACBD3 ACHE ACTL7A ADK ADRB2 AFF1 AGK AKAP13 ALDH3B1 AMD1 AOX1 APAF1 APBB2 ARHGAP35 ARID5A ARIH2 ARRB2 ARSJ ASCC3 ASMT ASRGL1 ASS1 ASTN1 ATG2B
ATP2A3 ATP2C1 ATP6V0C ATP6V1D ATXN7L1 BABAM2 BECN1 BMAL1 C6orf47 CALR CAPN2 CAPNS1 CAPRIN1 CAPRIN2 CASKIN2 CBS CCL7 CD3G CD55 CDK1 CDK9 CENPN CER1 CLTB CLTCL1
CMAHP CNTN2 COASY COL11A2 CPA4 CRB1 CSTF1 CTTN DCAF6 DEGS1 DNAH9 DNAJA2 DOCK5 DUSP3 EDA EEF1D ELF5 ETF1 EVA1B EXTL1 FADS1 FAM120A FASTKD2 FBRS FBXO11
FDPS FGFR1 FGFR2 FLAD1 FLNB FN1 FOLR2 FPR1 GABBR2 GAR1 GLOD4 GNPDA1 GPR161 GPR37L1 H1-6 H3-3B H4C4 HAUS6 HAVCR1 HGF ILRUN JADE2 JUN KCNB1 KCND2
KIAA0753 KIF22 KIR2DS2 LINC01558 LINC03124 MACF1 MAIP1 MEF2C MNAT1 NFIB NOP14-AS1 NRG1 NRIP1 NUSAP1 PAICS PIN1 PIP4K2B PPP1R13B PRR15L PYGL QTMAN RASA1 RETREG1 RETREG2 RPA3
RPL39L RXYLT1 SATB1 SCAND1 SEC63 SKIC2 SLF2 SMNDC1 SOCS2 STAT5B STXBP2 TAF1 TBX19 TCERG1 TIMM10B TOX4 TPD52L2 TRAPPC6A TSLIG2 ZMYM2
